Gene list: BRD-A19500257_geldanamycin_HA1E_24.0_h_10.0_um
Species: Homo sapiens
Database: Harmonizome dataset LINCS L1000 CMAP Signatures of Differentially Expressed Genes for Small Molecules
Set type: small molecule perturbation
Association: gene-small molecule associations by differential expression of gene following small molecule perturbation
Measurement: gene expression by L1000 assay

Increased expression (357):
TMEM97, HSP90B1, PIK3R3, C1orf54, RCBTB2, CDH1, FMO3, COBL, NEBL, IGFBP5, KCTD12, APOBEC3G, STAP2, FRY, LOC100272216, SCPEP1, FHOD3, TACSTD2, TRD, CXCL9, HSD17B6, PLAAT4, NISCH, FOXO4, ADH1B,
GRB7, ITPKB, MPPED2, DNAJB1, UTP14C, GNE, NCAPD2, ITM2A, PTN, COL8A2, ANKRD36B, NUCB1, SERPINA1, HSPH1, CDC25B, LTF, CITED2, EIF4B, MYH10, MAP1A, CCDC28A, SLC5A3, FRZB, SLC2A10, ADGRF5,
FAM13A, FLT1, DTX4, S100A12, ZNF331, RGS5, AQP1, ST13, EZR, IDO1, ARG2, HBB, NELL2, ME1, EXPH5, CD74, COG7, FAM117A, CDK19, MCAM, LAMP3, WIF1, EIF2S3, C1orf115, LOC100505650,
KRT19, TPBG, CYB5R2, ISYNA1, CXCL10, HSPA1A, VEGFA, CHI3L1, PKP4, RNASE6, MNDA, RTN3, CXCR4, RGCC, CD163, AZGP1, PCP4, WDTC1, THEMIS2, AURKA, TMSB15A, KLHL24, LITAF, RAPGEF5, MBNL2,
SERPINF1, FABP4, CEBPD, DDIT4, NEDD4L, IRAG2, KIF2C, PNMA8A, PON3, LYZ, SELENOP, RAD21, ARMCX2, GLUL, MAOB, LETMD1, PEG3, TFAP2A, NBEA, ATF5, DEPP1, PBX1, FCER1G, DAPK1, WDR19,
COL21A1, BUB1, NNT, GASK1B, PEG10, DLK1, CPE, CENPE, ASPM, CD14, ADGRG6, SLCO4A1, RGS2, IPO13, CPD, CGA, TRDV3, FLRT3, LIMCH1, BMP4, CDH11, VNN1, RCAN2, ATF7IP2, PROM1,
BEX4, TOP2A, ZNF544, COBLL1, HMGB2, TNFSF10, SPTAN1, SLC12A7, PPL, COL2A1, RARRES1, DPYD, GUCY1A1, JADE2, EGFL6, DHX40, INSR, INSM1, FTH1, TCEAL2, HSP90AB1, MAOA, ECHDC2, SPARCL1, COL3A1,
ASPN, GABRP, MERTK, YIPF3, FBN2, SFTPB, GZMA, KCTD14, CTSZ, FCGRT, CES1, GNAL, SCGB2A1, SULF1, HECA, SCGB1D2, HSPD1, PTK2B, MMP9, APLP2, SPRY1, PPP1R16B, CCNG1, SLC17A5, PLAAT3,
DOCK9, NDNF, DPP4, TMT1A, SLC34A2, FGFR2, TPD52L1, RAB11FIP1, KIF11, PDCD4, LAPTM5, LPAR6, MSMB, CDC50B, PRR15L, SLC29A1, IFNAR1, PIP, TDO2, FXR1, ENPP2, BCL6, ACSL1, TBC1D15, CD200,
ADIRF, SLC38A1, ARMCX1, NDC80, ZNF264, PDE4DIP, CADPS2, C14orf132, SLPI, RGS16, XIST, BAG3, HLA-DQB1, TNNT1, EPHX1, ZFPM2, SIK1, CTDSPL, HSD17B2, TKT, MTUS1, TTK, HSPA6, GNA15, SPR,
HSPA8, LMO3, B3GNT1, NID2, A2M, IGSF1, TYROBP, TNS1, NKX2-1, PRKAR2B, GCC2, NNAT, PRUNE2, SPTBN1, RAB27A, TRIB3, AKAP9, LY6E, DENND1B, HLA-DQA1, SLC1A3, S100A8, FHL1, CAMK2N1, VAMP1,
NEB, PTGER4, HPGDS, H2AC6, KCNJ2, CAPN6, C1QB, WFS1, EFCAB14, HSPA2, STS, RNF128, SKP2, MPDZ, RASGRP1, THBS2, SALL2, WFDC1, NCALD, KCNS3, PTPRN2, GOLGB1, FCGBP, EFHD1, NVL,
TSPYL5, DIPK1A, APP, MYO6, SLC2A3, SCNN1A, SPAG16, SYT1, S100A9, C1QA, SHB, UCP2, FAXDC2, CD52, HPGD, FAS, HSD17B11, KIF14, LRRC1, SYNE3, TP63, KRT7, SFTPA2, TMEM35A, ZNF91,
EPAS1, TMC5, TRIM13, P3H2, RTN1, CEACAM1, ZNF451, BLNK, CHST1, H2AZ2, GNA14, ASS1, PDGFRL, PMM2, N4BP2L1, ADI1, DDIT3, CANX, FASN, LDB2, 1060P11.3, TOB1, RPL28, CAMP, PLXNB2,
CDKN1A, DCN, RGS1, ORAI3, TRAM1, KIF20A, PBXIP1

Decreased expression (438):
INHBA, STC2, ATP5MC1, ATP1B3, IGF1R, PDLIM2, CYCS, CD24, TGFBI, MT1F, FLG, TNFAIP3, SRPX, GTF2H5, NAMPT, RAMP1, LMCD1, EIF4E, ADGRG1, TMEM158, FOXD1, KDELR2, LIF, EFNB2, POLD4,
MGLL, IL6ST, GEM, NQO1, TRIM16, TUBA4A, ADM, IGL, DCBLD2, PGAM1, PCOLCE2, LGR5, CXCL12, AK2, CCL2, COPS7A, PLAC8, NRIP1, SGPL1, VPS28, TUBB6, ID3, COL5A1, RXYLT1, GGH,
IGFBP3, IGKV4-1, TNC, S100A11, SERPINB2, ANXA5, GMFB, F2R, ADAM19, CCL19, COL14A1, TP53I3, DLC1, SNAI2, HIGD1A, CXCL14, SLC39A4, MEIS2, IGKV1-5, MSX1, FSCN1, AHNAK, IL32, TSPAN7, HACD1,
UBE2E3, DUSP10, TFF1, BOP1, SOX9, NEDD4, SMAD7, CCN1, REG1A, DUSP7, LSM7, GATA6, CYB5A, MMP10, JAG1, FN1, NPR3, DPH2, MCL1, FAM171A1, COXFA4L2, PLAT, HAT1, ELK3, MOK,
BMERB1, IGFBP2, RRAS2, METRN, PRDX4, HMOX2, KRT6A, DRAP1, MMD, DDC, SMAD2, DACH1, CRIP1, MRPL24, AHNAK2, CHMP4A, ELOVL6, PRSS3, ALDH1A3, ID2, LMO4, HBEGF, MAP1B, AIMP2, ID1,
CD59, MT1G, UAP1, FAM216A, SMYD2, TMEM106B, PTX3, MSLN, CIRBP, ZMIZ1, HSD17B8, RNF167, FOSL1, RGS20, YIF1A, PUS7, CALM1, TPM1, ADAMTS1, KLK6, HOMER1, TMOD1, SCG2, NETO2, SPINK2,
PLAGL1, CTSV, CASP7, BZW2, MYC, CXCL1, HOXA10, KLF10, ALDH3A2, MT1H, PLN, IFRD2, PFKP, AKR1B10, ALCAM, IER2, AMMECR1, MTCH2, SLURP1, CLTB, SCAND1, MAFF, ETS1, ITPK1, CUTC,
CFLAR, PFKFB3, H2BC12, RUNX1, DEFB1, DENND5A, PLEKHJ1, ATF3, GSTA4, DLX2, TIPARP, VCAN, SPHK1, FBN1, TIMM8B, JUN, F2RL1, CXCL5, CXCL3, SFN, ENO1, ISG15, SERPINB3, TLCD3A, PPIF,
XPNPEP1, IL7R, PDGFA, TMBIM6, EGR3, CDC45, EPN2, SEMA3C, MARCKS, ACTN1, CAPN2, DSC2, JCHAIN, ALDOB, BICD2, OLFM4, DICER1, SAMD4A, BNIP3, DNMBP, MAFB, ENOPH1, PMEPA1, TAGLN2, MSRB2,
KLC1, SLC25A11, CXCL8, ITGAV, ALDOA, RELB, KLF6, F3, SCG5, CDH2, GOLM1, C11orf24, LOXL2, CDKN1C, ECI2, ZEB2, FPGS, TRIO, LSM5, ACLY, REG3A, FOXO3, PNMA1, NRG1, CARD10,
SLC26A2, GLIPR1, SCARB1, COMP, RRS1, HOMER2, SPOCK1, SPATS2L, KRT16, STK17A, PRKCA, EMP1, PGM1, PRSS2, ATP2B4, MAB21L2, REG1B, CDA, IGLJ3, TFF3, FABP1, MRPL12, MMP3, AXL, LMNA,
CYP1A1, BHLHE40, SPAG4, ASL, FZD7, SPRR1A, CNDP2, SERPINE1, ARHGEF40, FTSJ1, BST2, RCAN1, PITRM1, CYTH1, LOXL1, C6orf62, SPRR2B, SRM, RAD23B, PEA15, PHLDA2, FLNB, SLCO1B3, AKR1C3, IGHD,
TIMM13, SLC20A1, SOCS6, IL11, EIF5A, FAM162A, MT1E, OXTR, FJX1, ADAM12, IER3, PDLIM4, DEFA5, JPT1, MVP, HES1, SLC39A14, CALML5, KHDRBS3, SEC14L2, LGALS3, TCFL5, ANPEP, TGFA, TLE1,
MT1HL1, AKAP12, SERPINE2, SOX4, UPP1, EIF5, DYRK2, EXOSC4, ARPC5, SACS, SLC19A2, YME1L1, CYP1B1, GSTM3, TNFAIP2, PARP2, UBE2E1, WNT5A, S100A2, PLAUR, ABCC3, RBP1, SERPINB6, GADD45B, WSB2,
SDC4, NOP16, SATB2, ENC1, EIF2S1, CCN2, IKBKE, GRIA2, COMMD3, ITGA6, ENDOG, LOX, PAFAH1B3, PDGFRA, S100A10, HAS2, FUT8, EREG, LAPTM4B, RPIA, MARCKSL1, ADO, THBS1, MT2A, PNP,
GFPT2, YBX3, DPYSL3, COL6A2, TUBB2B, CCL21, KLF4, IGHM, CDC42, AMDHD2, CCND1, GALNT10, FABP5, MPRIP, FSTL3, GREM1, SERPINB5, TM4SF1, SRPX2, PI3, SLC16A3, PAM, AK4, KRT10, HOXC6,
ACOT9, RFK, DSG1, NFKBIA, GRB10, PDZK1IP1, KRT1, NEFL, SLC35F2, PHLDA1, TNFRSF12A, LAGE3, POLE2, HSBP1, NREP, SERPINB4, EPHB2, TGFBR2, WDR1, MEX3C, EPHA2, FOXC1, PLAU, COL9A3, C3,
CD44, TUBB2A, REEP5, DSP, PDSS1, TFPI2, PHYH, MT1X, KRT6B, SMAGP, FXYD3, PTGER2, TAX1BP3
